Organism: Homo sapiens
Source: Harmonizome dataset Tahoe Therapeutics Tahoe 100M Perturbation Atlas
Set type: drug perturbation
Association: gene-drug perturbation associations by differential expression of gene following drug perturbation
Measurement: gene expression by RNA-seq

Increased expression (100):
SCD, RUNX1, MACC1, HSPA5, SNTB1, B4GALT5, FNDC3A, GBE1, SPTBN1, MGAT5, PCCA, PRELID2, RNF43, MYO1E, STK24, HSP90B1, VCL, ZMYM2, SREBF2, RNF149, AOPEP, PTEN, NRIP1, GOLGA4, PTBP3,
HIVEP3, SIPA1L2, USP3, COG6, FNDC3B, PTPRJ, DSPP, EHF, SBF2, YWHAZ, PIK3C2A, MAN1A1, MAL2, MKLN1, PDK3, ACSL3, FHIP1A, INSIG1, YAP1, BIRC6, AP3B1, TM9SF2, KDM6A, HMGCS1, BTBD9,
STARD4, PHC3, ERRFI1, SUCO, TBL1XR1, LRCH1, UBAC2, PDIA3, TNRC6A, MBNL2, PACSIN2, NCOA3, PJA2, ARRDC3, ZDHHC20, MYH9, BHLHE40, GFPT1, HELZ, MCTP2, NEBL, KMT2C, SEC24D, TNFRSF21, ETNK1,
MBOAT2, NCKAP5, MSMO1, MON2, CLTC, VPS13B, OGA, RARS1, UBR5, LRRC1, ACSL1, FDPS, GSK3B, FDFT1, FNIP1, HERC1, SKIC3, RBM39, TBPL1, BNIP3L, ATP11B, MEIS2, NCOR1, SEL1L, CPEB4

Decreased expression (100):
- EPSTI1 (epithelial stromal interaction 1)
- TPT1 (tumor protein, translationally-controlled 1)
- B2M (beta-2-microglobulin)
- RNF213 (ring finger protein 213)
- PTMA (prothymosin alpha)
- LYZ (lysozyme)
- LCN2 (lipocalin 2)
- EGR1 (early growth response 1)
- RIGI (RNA sensor RIG-I)
- SYNE2 (spectrin repeat containing nuclear envelope protein 2)
- MX1 (MX dynamin like GTPase 1)
- STAT1 (signal transducer and activator of transcription 1)
- HLA-B (major histocompatibility complex, class I, B)
- SP100 (SP100 nuclear body protein)
- PARP14 (poly(ADP-ribose) polymerase family member 14)
- IFI6 (interferon alpha inducible protein 6)
- PERP (p53 apoptosis effector related to PMP22)
- LMO7 (LIM domain 7)
- IFIT3 (interferon induced protein with tetratricopeptide repeats 3)
- MX2 (MX dynamin like GTPase 2)
- EIF1 (eukaryotic translation initiation factor 1)
- ZMYND8 (zinc finger MYND-type containing 8)
- XAF1 (XIAP associated factor 1)
- RPS6 (ribosomal protein S6)
- EIF2AK2 (eukaryotic translation initiation factor 2 alpha kinase 2)
- RAB7A (RAB7A, member RAS oncogene family)
- RPL35A (ribosomal protein L35a)
- EXT1 (exostosin glycosyltransferase 1)
- IGFBP3 (insulin like growth factor binding protein 3)
- IFIT2 (interferon induced protein with tetratricopeptide repeats 2)
- TMC5 (transmembrane channel like 5)
- SQSTM1 (sequestosome 1)
- EPHB2 (EPH receptor B2)
- PMP22 (peripheral myelin protein 22)
- PLA2G2A (phospholipase A2 group IIA)
- IFI27 (interferon alpha inducible protein 27)
- DDX60 (DExD/H-box helicase 60)
- ACTG1 (actin gamma 1)
- INTS6 (integrator complex subunit 6)
- SPATA13 (spermatogenesis associated 13)
- IFIH1 (interferon induced with helicase C domain 1)
- C6orf132 (chromosome 6 open reading frame 132)
- FTL (ferritin light chain)
- PKM (pyruvate kinase M1/2)
- STAT3 (signal transducer and activator of transcription 3)
- TMSB10 (thymosin beta 10)
- CYP3A5 (cytochrome P450 family 3 subfamily A member 5)
- ZC3HAV1 (zinc finger CCCH-type containing, antiviral 1)
- RPLP1 (ribosomal protein lateral stalk subunit P1)
- RSAD2 (radical S-adenosyl methionine domain containing 2)
- GAPDH (glyceraldehyde-3-phosphate dehydrogenase)
- RABGAP1L (RAB GTPase activating protein 1 like)
- ATP1B1 (ATPase Na+/K+ transporting subunit beta 1)
- RPL34 (ribosomal protein L34)
- ANXA2 (annexin A2)
- DDX60L (DExD/H-box 60 like)
- FOS (Fos proto-oncogene, AP-1 transcription factor subunit)
- MAP7 (microtubule associated protein 7)
- ZSWIM6 (zinc finger SWIM-type containing 6)
- MUC20 (mucin 20, cell surface associated)
- SLC38A1 (solute carrier family 38 member 1)
- MAML2 (mastermind like transcriptional coactivator 2)
- GCC2 (GRIP and coiled-coil domain containing 2)
- HLA-E (major histocompatibility complex, class I, E)
- CHST11 (carbohydrate sulfotransferase 11)
- PARP9 (poly(ADP-ribose) polymerase family member 9)
- NT5C3A (5'-nucleotidase, cytosolic IIIA)
- LAP3 (leucine aminopeptidase 3)
- UBC (ubiquitin C)
- TSC22D1 (TSC22 domain family member 1)
- PLSCR1 (phospholipid scramblase 1)
- ANKHD1 (ankyrin repeat and KH domain containing 1)
- MPHOSPH8 (M-phase phosphoprotein 8)
- IRF1 (interferon regulatory factor 1)
- PABPC1 (poly(A) binding protein cytoplasmic 1)
- MT2A (metallothionein 2A)
- RPL7L1 (ribosomal protein L7 like 1)
- NPSR1 (neuropeptide S receptor 1)
- SDC4 (syndecan 4)
- RPL31 (ribosomal protein L31)
- RPL26 (ribosomal protein L26)
- S100A6 (S100 calcium binding protein A6)
- N4BP2L2 (NEDD4 binding protein 2 like 2)
- RPS8 (ribosomal protein S8)
- PLSCR2 (phospholipid scramblase 2)
- TXNIP (thioredoxin interacting protein)
- GMDS (GDP-mannose 4,6-dehydratase)
- POU2F2 (POU class 2 homeobox 2)
- OASL (2'-5'-oligoadenylate synthetase like)
- OAS2 (2'-5'-oligoadenylate synthetase 2)
- MCL1 (MCL1 apoptosis regulator, BCL2 family member)
- RPS19 (ribosomal protein S19)
- LMNA (lamin A/C)
- ZKSCAN1 (zinc finger with KRAB and SCAN domains 1)
- RPS24 (ribosomal protein S24)
- CSTB (cystatin B)
- HCN1 (hyperpolarization activated cyclic nucleotide gated potassium channel 1)
- EGLN3 (egl-9 family hypoxia inducible factor 3)
- RPL23 (ribosomal protein L23)
- ASH1L (ASH1 like histone lysine methyltransferase)

Gene list: (S)-Crizotinib_COLO 205
(S)-Crizotinib perturbation in COLO 205 cell line (Tahoe Therapeutics)
